# Lead (II) Acetate-600 mg/kg in Saline-Rat-Spleen-5d

Organism: Rattus norvegicus
Source: Enrichr library DrugMatrix
Set type: genes differentially expressed in rat or human cells and tissues after a compound
Resource: https://ntp.niehs.nih.gov/drugmatrix/

Up-regulated or higher (296):
Gsta2 Swi5 Serpinb9 Fmnl1 Arhgef18 Srsf11 C1qbp Ccdc47 Rpl32 Selenop LOC498277 Ctsz Prkd2 Pnp Pts Dennd4b Plac8 Prdx1 LOC685548 Srsf5 Pan3 Cnp Cnot8 Pold4 Vps29
Rps11 Sh2b2 Nek7 Acp5 Prex1 Ttyh3 Adgre5 Fxyd2 Gars1 Slc45a3 Yipf1 Baz1b Prkd3 Myh9 Lypla2 Rhog Niban2 Rpsa Hcfc1r1 Rack1 Ndufb8 Cops9 Sp110 Pnrc1 Pitpnm1
Ap2m1 Rbbp7 Fbl Srp68 Trap1 Ppp1r18 Hmox1 Mrfap1 Snn Cox7a2l Ddx27 Plbd2 Emc3 Degs1 Wdr1 Htra1 Ets1 Pfdn5 LOC641523 Oxa1l Sub1 Ucp2 Syk Tln1 Cert1
Dnase1l3 Sh2d3c Git2 Serping1 Clic5 Eif4ebp1 Gatad2a Chkb Glb1 Btf3 Rpl23 Bri3 Septin9 Stk10 Rapgef5 Flna Ndufa3 Rraga Gmfg Fkbp5 Arhgdib Tsc22d1 Nit1 Azi2 C1qc
Rere Nisch Trrap Tbc1d2b Trim28 Eef1g Ccl6 Plekha1 Zfp36l1 Pias1 Plaat3 Cdc42 Coro1b Pgap6 Idh3g Snx5 Ptp4a3 Son Hexa Lgals3 Cavin1 Cebpd Dab2ip Rps8 Zfp36l2
Cxxc5 Vim Cic Tagln Lamtor2 Clic2 Rab4b Laptm5 Vcam1 Cib1 Capg Adamtsl2 Myo1g Acta2 Mrpl17 Ythdf1 Pklr Fam120a Rpl6 Cd37 Clns1a Inpp5d Lrg1 Wdr83os Hspa8
Zup1 Apoe Lsp1 Maf Rps6 Eif2ak4 Zfp36 Srrm2 Smap2 Pik3cd Eif3g Chd3 Rheb Snx2 Slc40a1 Cotl1 Npc2 Dynll1 Tuba1b Cd63 Srpk1 RT1-DMa Kmt2b Slc25a36 LOC100910973
Ldha Lrp1 Rps5 Msl2 Psma4 Psmb10 Cstb Cdk19 Fcmr Atp5mc2 Eif3h Akr1a1 Rpl39 Rpl29 Ctla2a Psmb3 Erp29 Ly86 Unc93b1 Il2rg Taldo1 Pdia3 Ptcd3 Pttg1ip Ptpn18
Coro7 Bms1 Brd2 Rpl21 Tns1 LOC120101643 Sh3bgrl3 Notch1 Arhgap45 Rps10 Fnbp4 Nop53 Septin1 Os9 Ltbp4 C1qb Rasa3 Kcna2 Gstp1 Ppan Tspan3 Fbxw11 Mfge8 Il18 Ccn2
Fbln5 Arap1 Usf2 Slc48a1 Sf3b2 Smad5 Trpc4ap Scamp4 Ncln Aph1a Cr1l Dpp7 Rps3a Shisa5 Itgb2 Crtc2 Vps11 Arid2 Rps20 Ppp1cc Ifngr1 Lsm14a Psmc5 Aif1 Anapc5
Cdv3l1 Cblb Pkn1 Tyrobp Trappc6a Med15 Tnip1 Vdac2 Cyb561a3 Copb2 Thrap3 Lmbrd1 LOC366772 Atp5f1d Rps19 Tmem176a Bsg Rps17 Snrpel1 Ramp2 Abcf2 Commd8 Rela Usp3 C1qa
Ppp1ca Mgp Clu Serp1 Macroh2a1 Ctss Fuca1 Sec31a Cxcl12 Rpl12 Hnrnpa1 Polr1h Cuta Zc3h7a Tsc22d3 Pnpla2 Psma6 Eef1b2 Il16 Coa5 Mast3

Down-regulated or lower (304):
Lage3 Dennd5a Popdc2 Xab2 Uqcrh Tubb4b Ggh Bzw1 Stmn1 Cpa1 Tprg1l Tpm4 Txnip Cela1 Prf1 Amy2-ps2 Mmp2 Cndp1 Tacr1 Nptxr Prpsap2 Fam174a Tmem134 Rpp14 Xpo7
Ran Zfp638 Sms Arhgap11a Dut Mrps12 Use1 Pcna Sert1 Hemgn Prph Fam117a Gldc Vps51 Psma1 Atosb Abcb10 Rsad2 Ccna2 Akap4 Smox Hprt1 Gypc Cpeb4 Rnf10
Pacc1 Chst10 Jchain Banf1 Ctbp1 Lgals3bp Ccdc12 Baat Snw1 Ghdc Slc38a2 Sars1 RGD1564906 Ubl4a Arf5 Clta Kti12 Mybl2 Ip6k1 Nlgn2 Jagn1 Atp5f1c Tmem14c Tsc22d4 Spon2
Ndufa5 Adsl Csrp1 Capn15 Cmpk1 Dhrs11 Hk1 Anp32e Creld2 Bckdhb Rnpep Khk Arf4 H2ax Src Ddx24 Ptpa Faap24 Csde1 Irf7 Rab8b Gda Cisd1 Hmga2 Gp2
Foxa3 Cdkn2c Racgap1 Cd74 Memo1 Tagln2 Creg1 Incenp Fen1 Dusp7 Lrba Dhrs1 Ctrl Usp2 Septin5 Cdca4 Ncapd2 Pabir1 Msl1 Tnf Fbxo7 Hmbs Vdac3 Actl6a Mpp1
RT1-Da Cd48 Emb Mgat3 Cd40 Rrp7a Eef1e1 Cnot10 Clec4a3 Asic3 Cdk1 Gpcpd1 Ankrd13c Stat2 Ptpn7 Ptpn6 Selenow Nedd4l Kel Fkbp11 Hmgb1 Hspe1 Alas2 Pck2 Morc3
Slc7a12 Acaa2 Phb2 Furin RT1-DMb Phospho1 Kcnn4 Slc6a18 Anxa1 Pld2 Adora3 Pcsk7 Snrnp27 Cd36 Rrm1 Mta2 Sptbn1 Gdi2 Hnrnpk Cdc45 Mrps11 Snx3 Btg2 Rps15 Cdca8
Pecr Vegfa Isca1 Rhoa Ppp4r3a Ciao2b Ppp1r9b Pcmtd2 Grn Ivns1abp Prkar2a Ifrd2 Top1 Stmp1 Tcf7 Ube2b Fth1 Eif4g2 Abi3bp Papss1 Ddx6 Prps1 Tln2 Cd53 Dapk1
Lsm5 Gatad2b Alad C1h9orf40 Prc1 Cyb5a Prdx2 Tmed2 Rab11a Tubb5 Cycs Mknk1 Numb Bnip2 Pcyt1a Rab29 Mier1 Cdr2 Gata1 Itgb1 Npm1 Tfrc Abtb1 Ypel4 Nxt1
Alox15 Bpgm LOC120102456 Bcas2 Sycn Pla2g1b Ssr2 Vapb Haus4 Stradb Trak2 Araf Fam111a Cd44 Rmnd5a Nfe2 S100a4 Exoc3l4 Ca2 Abcb6 Mmp14 Tmcc2 Shmt2 Slc4a1 Minpp1
Ybx3 Clps Fech Serpini2 ELA2 Atp5mc1 Clcn1 Hmgb2 Tmed7 Mthfd2 Hrg Papola Rpl10a Urod Glod5 Mag Scn4a Fcna Lcp1 Ddx42 Mkrn1 Rnf19a Apoa1 Bnip3l Abhd8
Dnajc9 Pkd2 Rexo2 Chd4 Mpst Lig1 Inhbe Kifc1 Dpf1 Psmc2 Cpb1 Eif4a1 Tcp11l2 Tcp1 Atp5mc3 Alpk3 Trim27 Ndufv2 Dus1l Ewsr1 Acyp1 Gclm Cdc25b Ppp1cb Thada
Gadd45a Cenpt Atp6v0b Mki67
